# 3d DSF

Organism: Rattus norvegicus
Source: Enrichr library TG GATES 2020
Set type: genes differentially expressed in rat or human cells and tissues after a compound
Resource: https://toxico.nibiohn.go.jp/english/

Genes (774):
2610008E11Rikl, Abca1, Abcb1a, Abcc3, Abcg8, Abhd10, Abhd14a, Abhd8, Ablim3, Acad10, Acat2, Dap, Acbd5, Ackr3, Acly, Acsf2, Acsm3, Actc1, Adamts9, Adar, Adarb1, Adgrv1, Adh1c, Adh4, Adh7,
Adra2b, Agpat3, Agxt2, Akirin1, Akr1b15, Akr1c1, Akr1d1, Akr7a3, Alas1, Aldh18a1, Aldh1a1, Aldh1a7, Aldh1l1, ALDR5, Alyref, Amacr, Anapc2, Angptl2, Angptl6, Ankrd50, Anxa1, Apoa4, Apol7a, Apol9a, Arf2,
Por, Arhgap11a, Arhgap24, Arhgef26, Arl11, Arl6ip1, Armc9, Asb13, Asb5, Asf1b, Aspm, Atp6v0e2, Atrx, Aurka, Aurkb, Avpr1a, Axin2, B2m, Bdh2, Bmf, Bmp4, Bpgm, Bphl, Bub1, Bub1b,
C18h18orf54, C2cd5, C5l1, C8h11orf65, Ca3, Ca5a, Cabcoco1, Cacna1f, Capn5, Cask, Casp4, Casp8, Cav2, Ccdc28a, Ccdc66, Ccdc80, Ccl6, Ccna2, Ccnb1, Ccnb2, Ccnd1, Ccnf, Cd1d1, Cd24, Cd320,
Cd47, Cdc20, Cdc25b, Cdc42ep3, Cdc42ep4, Cdca2, Cdca3, Cdca7, Cdca8, Cdk14, Cdkn1a, Cdkn2d, Cdkn3, Cela1, Cenpf, Cenpk, Cenpw, Cep70, Cgn, Cgref1, Chd1l, Chmp4c, Chpf, Cib2, Cimap1b,
Cimip3, Cklf, Cks2, Clec11a, Clec2d2l2, Clip2, Cmtm6, Cmya5, Col12a1, Col14a1, Col1a1, Col1a2, Col3a1, Col5a1, Col5a2, Col6a1, Col6a2, Col6a3, Comtd1, Coro1a, Cpped1, Cpt1a, Cptp, Cpz, Creld2,
Crem, Crip1, Crot, Cryl1, Csrp1, Ctdspl2, Ctse, Cul2, Cxcl12, Cxcl13, Cxhxorf38, Cyfip2, Cyp1a1, Cyp26a1, Cyp26b1, Cyp27a1, Cyp2c22, Cyp2d4, Cyp2t1, Cyp2u1, Cyp3a9, Cyp4a8, Cyp4f6, Cyp8b1, Dab1,
Dck, Dctpp1, Ddhd1, Ddx52, Decr1, Depdc1, Dhdds, Dhrs7, Dhx58, Dipk2a, Dlgap1, Dlgap5, Dll1, Dnaja3, Dnajb9, Dsc2, Dscc1, DSG1A, Dtx4, Dusp1, Ech1, Ect2, Edc3, Edem1, Edem2,
Edil3, Lbp, Eif4ebp3, Eloc, Elovl6, Eml4, Enc1, Epha2, Epha3, Ephx1, Erg28, Eri2, Esco2, Esm1, Espl1, Etv3, Exph5, Extl1, Ezh2, Ezr, Fabp5, Fads2, Fam222a, Fbln5, Fchsd2,
Fem1b, Fev, Fez2, Fgfr2, Fggy, Fgl2, Fhit, Filip1l, Fkbp11, Fkbp5, Flcn, Flna, Fn3k, Foxm1, Foxo3, Fubp1, Fxyd1, Gadd45b, Galnt11, Gas5, Gbp2, Gbp7, Gck, Gde1, Gga2,
Gjb2, Gldc, Gls2, Glyat, Glyatl2, GM4961, Gmnn, Gmppb, Gnl3, Gnptg, Gpatch1, Gpatch4, Gpld1, Gpr146, Gpr37, Gprc5c, Gramd2b, Grpel2, Grtp1, Gskip, Gsr, Gsta3, Gstm4, Gstm7, Gstp1,
Gstp3, Gstt1, Gucy1a1, Gucy1b2, H19, H1f0, H2AW, H2az1, Hacl1, Hamp, Hat1, Haus4, Hdac2, Heatr4, Heg1, Helz2, Herpud1, Hexim1, Hibch, Hmgcr, Hmgn3, Hmmr, Hmox1, Hnf4a, Hnrnpa1,
Hnrnpa2b1, Hnrnpll, Homer1, Hsd17b6, Hspa4l, Hyal3, Hycc2, Hyi, Hyls1, Id2, Id3, Ifi27l2a, Ifit2, Ifitm3, Ifnar2, Ifrd1, Igf2bp3, Igfals, Igfbp3, Igsf10, Igtp, Il13ra2, Il1a, Il1b, Il1rn,
Il33, Il6r, Ildr2, Inhba, Ip6k2, Iqgap3, Irf7, Irf9, Irs3, Irx1, Isg15, Islr, Itga6, Jam2, Jun, Rerg, Kcnj8, Kiaa0040, Kif11, Kif18b, Kif20a, Kif20b, Kif22, Kif23, Kifc1,
Klf13, Klf3, Klf9, Klhl24, Klrg1, Knstrn, Krt87, Kxd1, Kyat1, Lama2, Ldaf1, Cdk1, Lect2, Lgals1, Lgals2, Lgals3bp, Lgals9, Lgr4, Lix1l, LOC100366216, LOC100910973, LOC100911030, LOC100911627, LOC100912167, LOC100912449,
LOC100912602, LOC100912606, LOC102546432, LOC102547700, LOC102549726, LOC102551211, LOC102552369, LOC102556004, LOC134484068, LOC501038, Lox, Loxl1, Loxl2, Lpin1, Lrat, Lrp2, Lrpap1, Lrrc51, Lsm10, Lss, Lurap1l, Ly6e, Ly86, Lyst, Lyz2,
Lztfl1, Mad2l1, Mafg, Map4k4, Mapk9, Mapkapk3, Marcks, Marveld1, Mboat1, Mcf2l, Mcm6, Mcpt1, Mdc1, Me1, Meis1, Metrnl, Mettl15, Mfsd2a, Mgat4b, Mgll, Mgst2, Mid1ip1, Mipol1, Mis18a, Mki67,
Mmd2, Mmp2, Mms22l, Mpped1, Mpzl2, Mreg, Ms4a6a, Msi2, E2f2, Mt2, Mtmr7, Mtrf1l, Mup4l1, MUP8, Mx1, Mx2, Mybl1, Myc, Myh10, Myl9, Nampt, Nasp, Nat8, Nat8f4, Nbea,
Ndc1, Nde1, Nectin2, Nectin3, Nedd9, Nek1, Neu2, Neurl3, Nfe2l1, Nfe2l2, Nfx1, Nid2, Nim1k, Nol3, Nol8, Nox4, Npas2, Nr1d2, Nr1i2, Nr1i3, Nrbp2, Nrep, Nudt4, Nudt6, Nuf2,
Nup93, Nupr1, Nusap1, Oaf, Obp3, Ociad2, Olfml3, Olr59, Otub2, Oxld1, P2ry1, Pabpc4, Pak1ip1, Panx1, Paox, Papss2, Paqr9, Parp9, Pbk, Pcdh18, Pclaf, Pctp, Pde4b, Pdgfrb, Pdlim1,
Pdxkl1, Pdzph1, Pdzrn3, Pea15, Pelo, Per1, Per2, Pfkfb1, Phlda3, Phtf1, Pik3c2g, Pim3, Pkia, Pklr, Pkp2, Pla2g12a, Plcxd2, Plec, Plekha6, Plekhb1, Plin3, Plk1, Plk4, Plvap, Plxna2,
Pmm1, Pnpla3, Pola2, Pold4, Polg2, Pomk, Popdc2, Ppcs, Ppp1r10, Ppp1r14a, Ppp1r3b, Prc1, Prcp, Prelid2, Prkaca, Prkcd, Prkn, Prnp, Proser2, Prss23, PRSS43, Prxl2b, Psma7, Psmb8, Psmb9,
Pspc1, Ptgis, Pth1r, Ptprd, Ptprf, Ptprn, Pttg1, Pxmp4, Pxylp1, Qrich1, R3hdm2, Rab14, Rab2b, Rab30, Rab32, Rab43, Racgap1, Rad51b, Rapgef4, Raph1, Rarres1, Rasgef1b, Rb1, Rbfa, Rbl1,
Rbm48, Rbp2, Reep6, Retreg1, RGD1562890, Rgs16, Rgs5, Rhbdd3, Rhob, Ripk2, Rmdn2, Rnf125, Rnf144a, Rnf8, Rnls, Rpa1, Rp2, Rpp25, Rprm, Rps24, Rreb1, Rrm1, Rsad2, Rt1-ec2, RT1-S3,
Rtn4rl1, S100a11, Sack1d, Sass6, Sbspon, Scd, Sdsl, Serpine2, Serpinh1, Sesn1, Setd5, Sgk1, Sgk3, Sgsm2, Shbg, Shcbp1, Shld2, Siah2, Simc1, Ska1, Skil, Slc10a3, Slc13a3, Slc13a4, Slc16a1,
Slc16a10, Slc16a6, Slc17a1, Slc17a4, Slc1a2, Slc22a25, Slc22a8, Slc25a32, Slc25a48, Slc26a1, Slc28a2, Slc34a2, Slc35d2, Slc35f6, Slc38a2, Slc38a3, Slc39a10, Slc39a11, Slc39a14, Slc39a4, Slc46a1, Slc60a2a, Slc6a6, Slco1a6, Slfn3,
Slfn5, Smc2, Smc4, Smtn, Snrnp48, Sorl1, Sox4, Sox7, Spag5, Sparcl1, Spc24, Spc25, Spice1, Spon2, Spring1, Srsf1, Srsf4, Ssx2ip, St8sia1, Stac3, Stambpl1, Stard4, Stat1, Stat3, Stbd1,
Steap3, Stn1, Sugct, Sult1c2a, Sult1c3, Sult2b1, Syncrip, Tacc3, Taf9b, Tagln2, Tango2, Tbc1d31, Tbc1d9, Tcea3, Tcf19, Tcf21, Tcirg1, Tent4a, Tfpi, Tfrc, Thbs2, Thumpd1, Timm10b, Timm8a1, Timp1,
Tiparp, Tle1, Tmbim7, Tmem11, Tmem123, Tmem131, Tmem258, Tmem37, Tmem39a, Tmem9, Tmsb4x, Tmt1b, Tnfaip8, Tnfrsf11b, Tnfrsf9, Tnfsf13, Tom1l2, Top2a, Tp53i11, Tp53inp1, Tpm2, Tppp, Trhde, Trib1, Trim59,
Tsc22d1, Tspyl4, Tstd3, Ttk, Tuba4a, Tubb2a, Tubb4b, Tubb5, Tubb6, Uba5, Uba7, Ube2c, Ube2e1, Ube2h, Ube2k, Ube2t, Ugdh, Ugt2b, Ugt2b1, Ugt2b34l1, Usp18, Usp2, Vim, Vnn1, Vrk1,
Wasl, Wee1, Wfdc3, Wwox, Xiap, Xpo1, Xtbd1, Yipf2, Zeb2, Zfp189, Zfp287, Zfp324, Zfp354a, Zfp367, Zfp518a, Zfp518b, Zfp618, Zfp955a, Zftraf1, Zkscan1, Zmiz2, Zmym5, ZNF436, Zswim6
